Gene set: BRD-K40175214_torin-1_LNCAP_3_h_0.04_um
Species: Homo sapiens
Database: Harmonizome dataset LINCS L1000 CMAP Signatures of Differentially Expressed Genes for Small Molecules
Set type: small molecule perturbation
Association: gene-small molecule associations by differential expression of gene following small molecule perturbation
Measurement: gene expression by L1000 assay

Increased expression (41):
1060P11.3, ADA, ADAMTS1, ARID5B, BHLHE40, CA1, CCNG1, CCNG2, CD36, CDK14, CLDN3, CLU, COQ8A, DDX3Y, DSP, EIF1AY, GOLM1, HBP1, HLA-B, HLA-C, HOXB2, IGFBP3, LTF, MAF, MAGED1,
MFAP5, MXI1, NOTCH3, PLAGL1, PLPP3, PLS1, RARRES2, RPL31, SELENOP, SETBP1, SOX4, SPON1, STK26, TLE2, TMPRSS3, ZNF586

Decreased expression (36):
- CAV1 (caveolin 1)
- DKK1 (dickkopf Wnt signaling pathway inhibitor 1)
- CXADR (CXADR cell adhesion molecule)
- PXDN (peroxidasin)
- G3BP1 (G3BP stress granule assembly factor 1)
- THBS1 (thrombospondin 1)
- SLCO3A1 (solute carrier organic anion transporter family member 3A1)
- CHAC1 (ChaC glutathione specific gamma-glutamylcyclotransferase 1)
- SNAP25 (synaptosome associated protein 25)
- PHLDA1 (pleckstrin homology like domain family A member 1)
- CSRP1 (cysteine and glycine rich protein 1)
- SDC1 (syndecan 1)
- GSTM3 (glutathione S-transferase mu 3)
- S100A10 (S100 calcium binding protein A10)
- PSAT1 (phosphoserine aminotransferase 1)
- SPINT2 (serine peptidase inhibitor, Kunitz type 2)
- DDIT4 (DNA damage inducible transcript 4)
- ADD3 (adducin 3)
- TSPYL5 (TSPY like 5)
- TMSB15A (thymosin beta 15A)
- FABP5 (fatty acid binding protein 5)
- RAB5IF (RAB5 interacting factor)
- CYP4B1 (cytochrome P450 family 4 subfamily B member 1)
- MAT2A (methionine adenosyltransferase 2A)
- CDC25A (cell division cycle 25A)
- RGS4 (regulator of G protein signaling 4)
- ISG15 (ISG15 ubiquitin like modifier)
- CADM1 (cell adhesion molecule 1)
- SCUBE2 (signal peptide, CUB domain and EGF like domain containing 2)
- STC2 (stanniocalcin 2)
- SLC7A11 (solute carrier family 7 member 11)
- ALCAM (activated leukocyte cell adhesion molecule)
- SLC6A14 (solute carrier family 6 member 14)
- SCD (stearoyl-CoA desaturase)
- CASP10 (caspase 10)
- AQP3 (aquaporin 3 (Gill blood group))
